CPC006 HA1E 6H-tpca-1-10.0
Homo sapiens, Enrichr library LINCS L1000 Chem Pert

Set type: genes differentially expressed after treatment with a drug or compound
Resource: https://clue.io/

Up-regulated or higher (61):
PTPN22, WASHC3, ZYX, RBM15B, ZNHIT1, ZP2, PPFIBP2, ZNF839, COQ8A, ENTPD4, CDC42EP1, ASRGL1, ZRSR2, DYNC2LI1, CCNC, C2CD5, MARS1, ZSCAN16, SASH3, MNAT1, TM4SF1, POLR1HASP, LSM14A, ZSCAN12, NPAS1,
ZPBP, ADH5, GRIK1, ZNF787, VAPB, ITGB5, SNCA, MOCS2, JUN, MYCBP2, C5, GRID2, ENTREP3, ITCH, ZZEF1, APRT, CEP104, MAIP1, ANK2, DNAH9, ZNRF4, CARD8, HNRNPA3, CHRD, ZNF84,
LAMA4, MRPL24, CASP1, ZNF93, COL8A2, EHD2, IL22RA1, ZNHIT3, CHML, DYRK1B, CCL25

Down-regulated or lower (61):
GABRR2, PRDX6, PLS1, AKR1C1, CD44, CUL4B, DCP1A, CYP3A7, HADHA, GET1, CARMIL1, ARID5B, CENPC, LINC01565, DPYD, AQP1, AOX1, CLEC4M, DST, ATXN10, DRAM1, ATP1A1, H2BC8, PDK3, NOSIP,
PSMD9, PPIL2, TWF2, LHX2, GYG2, AICDA, SMNDC1, HOMER2, HDLBP, EML3, SKIC2, BTBD7, XBP1, ABCC8, ANKRA2, ATP2C1, AKAP13, NRAS, ACAA1, CHRNG, CHMP1B, ART3, SFN, F11R, AIMP2,
SH3BP5, CCL5, HLA-DMA, AHNAK, AMDHD2, EHMT1, AVPR2, PTPN1, GAPDH, TSKU, ABHD2
